# CPC006 A549 24H-mk-0591-80.0

Organism: Homo sapiens
Source: Enrichr library LINCS L1000 Chem Pert
Set type: genes differentially expressed after treatment with a drug or compound
Resource: https://clue.io/

Up-regulated or higher (97):
ADCY2 ADH5 ADM AHR ALG12 ALMS1 AMDHD2 ANP32A APOE ARHGEF3 ARID4B ARID5A ASRGL1 ATRAID BCR C5 CA4 CACNB2 CARMIL1 CASP1 CCDC106 CCHCR1 CCL18 CCL25 CD40
CDH3 CEP76 CEP83 CFLAR CHRNA9 CLDN7 COL8A2 CPA4 CREB1 CREM CROCC CRTC1 CYLD CYP2J2 CYP3A43 DCAF10 DDX28 DDX31 DLEC1 DNAH9 DPM2 DRD2 EHD3 EPN2 FAM149B1
FFAR2 FGD1 FGF5 FOXC2 FOXRED2 FTSJ1 GLP2R GREM2 HDAC6 HEBP1 HEMK1 HLF HLTF HNF4G HOMER2 HSD17B11 ID2 IGHM IKBKB IKBKE ITGA8 ITM2B JPT2 JUN ME2
MNAT1 NEUROG3 NOP14-AS1 NOSIP NPC1 NUSAP1 POLE2 PPARG PPP1CC PRKAG2 RAD50 RAE1 SH3BP5 SLC27A3 SLC5A6 SNCA SYK TATDN2 TCERG1 THAP11 TRIM13 UBQLN2

Down-regulated or lower (96):
- COPS7B (COP9 signalosome subunit 7B)
- GNG5 (G protein subunit gamma 5)
- CLEC7A (C-type lectin domain containing 7A)
- RPAP1 (RNA polymerase II associated protein 1)
- LPCAT4 (lysophosphatidylcholine acyltransferase 4)
- AGRN (agrin)
- AKT1 (AKT serine/threonine kinase 1)
- SACK1E (scaffolding CK1 anchoring protein E)
- CDC16 (cell division cycle 16)
- EFCAB11 (EF-hand calcium binding domain 11)
- TIMM17B (translocase of inner mitochondrial membrane 17B)
- ADAM5 (ADAM metallopeptidase domain 5 (pseudogene))
- AKR1C1 (aldo-keto reductase family 1 member C1)
- LITAF (lipopolysaccharide induced TNF factor)
- ETF1 (eukaryotic translation termination factor 1)
- OR10J1 (olfactory receptor family 10 subfamily J member 1)
- EGFR (epidermal growth factor receptor)
- ELMO1 (engulfment and cell motility 1)
- GUCY1A2 (guanylate cyclase 1 soluble subunit alpha 2)
- ADGRE3 (adhesion G protein-coupled receptor E3)
- EED (embryonic ectoderm development)
- ATP5PF (ATP synthase peripheral stalk subunit F6)
- ASB8 (ankyrin repeat and SOCS box containing 8)
- ARHGAP32 (Rho GTPase activating protein 32)
- TDRD3 (tudor domain containing 3)
- APOA1 (apolipoprotein A1)
- ITGA2 (integrin subunit alpha 2)
- DEGS1 (delta 4-desaturase, sphingolipid 1)
- LAMA3 (laminin subunit alpha 3)
- ARL1 (ARF like GTPase 1)
- RAB31 (RAB31, member RAS oncogene family)
- PTPRF (protein tyrosine phosphatase receptor type F)
- ADGRA2 (adhesion G protein-coupled receptor A2)
- ACTB (actin beta)
- GPX7 (glutathione peroxidase 7)
- CDKL3 (cyclin dependent kinase like 3)
- CENPQ (centromere protein Q)
- ASCL1 (achaete-scute family bHLH transcription factor 1)
- ACSL5 (acyl-CoA synthetase long chain family member 5)
- IDH3G (isocitrate dehydrogenase (NAD(+)) 3 non-catalytic subunit gamma)
- LAGE3 (L antigen family member 3)
- PTPRC (protein tyrosine phosphatase receptor type C)
- EIF1AX (eukaryotic translation initiation factor 1A X-linked)
- PAFAH1B3 (platelet activating factor acetylhydrolase 1b catalytic subunit 3)
- CALU (calumenin)
- APPBP2 (amyloid beta precursor protein binding protein 2)
- STAT5B (signal transducer and activator of transcription 5B)
- AAK1 (AP2 associated kinase 1)
- NALF2 (NALCN channel auxiliary factor 2)
- ZNF862 (zinc finger protein 862)
- EIF5A (eukaryotic translation initiation factor 5A)
- DAXX (death domain associated protein)
- PGM1 (phosphoglucomutase 1)
- COPS8 (COP9 signalosome subunit 8)
- AHCYL2 (adenosylhomocysteinase like 2)
- ACTA1 (actin alpha 1, skeletal muscle)
- ADCY9 (adenylate cyclase 9)
- CRB1 (crumbs cell polarity complex component 1)
- ATP8B4 (ATPase phospholipid transporting 8B4 (putative))
- DUSP7 (dual specificity phosphatase 7)
- FOLH1 (folate hydrolase 1)
- FLAD1 (flavin adenine dinucleotide synthetase 1)
- DDX27 (DEAD-box helicase 27)
- BABAM2 (BRISC and BRCA1 A complex member 2)
- BIRC5 (baculoviral IAP repeat containing 5)
- ERG28 (ergosterol biosynthesis 28 homolog)
- POP4 (POP4 ribonuclease P/MRP subunit)
- IARS2 (isoleucyl-tRNA synthetase 2, mitochondrial)
- APAF1 (apoptotic peptidase activating factor 1)
- CR2 (complement C3d receptor 2)
- CYP2D6 (cytochrome P450 family 2 subfamily D member 6 (gene/pseudogene))
- WASF3 (WASP family member 3)
- FLJ11292
- BMAL1 (basic helix-loop-helix ARNT like 1)
- QTRT2 (queuine tRNA-ribosyltransferase accessory subunit 2)
- KAZN (kazrin, periplakin interacting protein)
- FMO2 (flavin containing dimethylaniline monoxygenase 2)
- BAHD1 (bromo adjacent homology domain containing 1)
- NENF (neudesin neurotrophic factor)
- GPRASP3 (G protein-coupled receptor associated sorting protein family member 3)
- CD68 (CD68 molecule)
- GFI1B (growth factor independent 1B transcriptional repressor)
- IKBKE (inhibitor of nuclear factor kappa B kinase subunit epsilon)
- TIPRL (TOR signaling pathway regulator)
- ARHGAP33 (Rho GTPase activating protein 33)
- TEAD3 (TEA domain transcription factor 3)
- PLEKHH3 (pleckstrin homology, MyTH4 and FERM domain containing H3)
- GABRG2 (gamma-aminobutyric acid type A receptor subunit gamma2)
- NTRK2 (neurotrophic receptor tyrosine kinase 2)
- ADAMTS7 (ADAM metallopeptidase with thrombospondin type 1 motif 7)
- CD84 (CD84 molecule)
- FGFR1 (fibroblast growth factor receptor 1)
- EPAS1 (endothelial PAS domain protein 1)
- SNHG20 (small nucleolar RNA host gene 20)
- LSR (lipolysis stimulated lipoprotein receptor)
- TOR1A (torsin family 1 member A)
